# CPC006 NCIH1836 6H-pifithrin- ?-10.0

Organism: Homo sapiens
Source: Enrichr library LINCS L1000 Chem Pert
Set type: genes differentially expressed after treatment with a drug or compound
Resource: https://clue.io/

Up-regulated or higher (111):
- ABCA1 (ATP binding cassette subfamily A member 1)
- ACO1 (aconitase 1)
- ADD3 (adducin 3)
- ADH5 (alcohol dehydrogenase 5 (class III), chi polypeptide)
- AGO2 (argonaute RISC catalytic component 2)
- ALDH18A1 (aldehyde dehydrogenase 18 family member A1)
- ALDOB (aldolase, fructose-bisphosphate B)
- ANP32A (acidic nuclear phosphoprotein 32 family member A)
- AOX1 (aldehyde oxidase 1)
- AP2S1 (adaptor related protein complex 2 subunit sigma 1)
- APEH (acylaminoacyl-peptide hydrolase)
- APOOL (apolipoprotein O like)
- ARFIP2 (ARF interacting protein 2)
- ARID5B (AT-rich interaction domain 5B)
- ARSD (arylsulfatase D)
- ASGR2 (asialoglycoprotein receptor 2)
- ASRGL1 (asparaginase and isoaspartyl peptidase 1)
- ATP5MJ (ATP synthase membrane subunit j)
- BBX (BBX high mobility group box domain containing)
- C3 (complement C3)
- C5 (complement C5)
- CALM3 (calmodulin 3)
- CCDC91 (coiled-coil domain containing 91)
- CCL25 (C-C motif chemokine ligand 25)
- CD40 (CD40 molecule)
- CD55 (CD55 molecule (Cromer blood group))
- CDC14A (cell division cycle 14A)
- CDHR1 (cadherin related family member 1)
- CELSR1 (cadherin EGF LAG seven-pass G-type receptor 1)
- CLTB (clathrin light chain B)
- CNOT8 (CCR4-NOT transcription complex subunit 8)
- COPZ2 (coat protein complex I subunit zeta 2)
- COX16 (cytochrome c oxidase assembly factor COX16)
- CPM (carboxypeptidase M)
- CRCP (CGRP receptor component)
- CRKL (CRK like proto-oncogene, adaptor protein)
- CTRB2 (chymotrypsinogen B2)
- CYLD (CYLD lysine 63 deubiquitinase)
- CYP4B1 (cytochrome P450 family 4 subfamily B member 1)
- DBH (dopamine beta-hydroxylase)
- DICER1 (dicer 1, ribonuclease III)
- DSCC1 (DNA replication and sister chromatid cohesion 1)
- ELAC2 (elaC ribonuclease Z 2)
- FBXL12 (F-box and leucine rich repeat protein 12)
- FHL2 (four and a half LIM domains 2)
- FOXC2 (forkhead box C2)
- GABBR2 (gamma-aminobutyric acid type B receptor subunit 2)
- GABRG2 (gamma-aminobutyric acid type A receptor subunit gamma2)
- GK2 (glycerol kinase 2)
- GRID2 (glutamate ionotropic receptor delta type subunit 2)
- GTF2H2B (general transcription factor IIH subunit 2B (pseudogene))
- HAX1 (HCLS1 associated protein X-1)
- HBB (hemoglobin subunit beta)
- HEMK1 (HemK methyltransferase 1, mitochondrial release factors N(5)-glutamine)
- HHLA1 (HHLA1 neighbor of OC90)
- HNF4G (hepatocyte nuclear factor 4 gamma)
- HNRNPA3 (heterogeneous nuclear ribonucleoprotein A3)
- HOMER2 (homer scaffold protein 2)
- HSP90B1 (heat shock protein 90 beta family member 1)
- HSPH1 (heat shock protein family H (Hsp110) member 1)
- ICAM1 (intercellular adhesion molecule 1)
- IGFBP1 (insulin like growth factor binding protein 1)
- INVS (inversin)
- ITGB5 (integrin subunit beta 5)
- ITGB6 (integrin subunit beta 6)
- JPT2 (Jupiter microtubule associated homolog 2)
- JUN (Jun proto-oncogene, AP-1 transcription factor subunit)
- KLHL21 (kelch like family member 21)
- KXD1 (KxDL motif containing 1)
- MELK (maternal embryonic leucine zipper kinase)
- NFIL3 (nuclear factor, interleukin 3 regulated)
- NHLRC2 (NHL repeat containing 2)
- NR0B1 (nuclear receptor subfamily 0 group B member 1)
- NR0B2 (nuclear receptor subfamily 0 group B member 2)
- OSM (oncostatin M)
- PHGDH (phosphoglycerate dehydrogenase)
- PLP1 (proteolipid protein 1)
- PLSCR2 (phospholipid scramblase 2)
- PLXDC1 (plexin domain containing 1)
- PLXNA1 (plexin A1)
- PODXL (podocalyxin like)
- PPIA (peptidylprolyl isomerase A)
- PPP1R14B (protein phosphatase 1 regulatory inhibitor subunit 14B)
- PTK2B (protein tyrosine kinase 2 beta)
- REG1CP (regenerating family member 1 gamma, pseudogene)
- RER1 (retention in endoplasmic reticulum sorting receptor 1)
- RFC2 (replication factor C subunit 2)
- RFPL2 (ret finger protein like 2)
- RFX1 (regulatory factor X1)
- RNASEH2A (ribonuclease H2 subunit A)
- SLC27A3 (solute carrier family 27 member 3)
- SLC29A1 (solute carrier family 29 member 1 (Augustine blood group))
- SLC38A7 (solute carrier family 38 member 7)
- SOD2 (superoxide dismutase 2)
- SPINK2 (serine peptidase inhibitor Kazal type 2)
- SPPL2B (signal peptide peptidase like 2B)
- SRC (SRC proto-oncogene, non-receptor tyrosine kinase)
- STX1A (syntaxin 1A)
- STXBP2 (syntaxin binding protein 2)
- SYK (spleen associated tyrosine kinase)
- TCERG1 (transcription elongation regulator 1)
- TCF12 (transcription factor 12)
- TGM3 (transglutaminase 3)
- TIMP2 (TIMP metallopeptidase inhibitor 2)
- TMEM267 (transmembrane protein 267)
- VIPAS39 (VPS33B interacting protein, apical-basolateral polarity regulator, spe-39 homolog)
- ZNF33B (zinc finger protein 33B)
- ZNF586 (zinc finger protein 586)
- ZNF783 (zinc finger protein 783)
- ZNHIT2 (zinc finger HIT-type containing 2)
- ZNHIT6 (zinc finger HIT-type containing 6)

Down-regulated or lower (52):
- ACSF2 (acyl-CoA synthetase family member 2)
- ADRB3 (adrenoceptor beta 3)
- AGPAT1 (1-acylglycerol-3-phosphate O-acyltransferase 1)
- ARL2BP (ARF like GTPase 2 binding protein)
- ATP2B1 (ATPase plasma membrane Ca2+ transporting 1)
- AXIN1 (axin 1)
- BBS4 (Bardet-Biedl syndrome 4)
- BHMT2 (betaine--homocysteine S-methyltransferase 2)
- C1orf21 (chromosome 1 open reading frame 21)
- CCDC33 (coiled-coil domain containing 33)
- CCDC40 (coiled-coil domain 40 molecular ruler complex subunit)
- CCL19 (C-C motif chemokine ligand 19)
- CCL5 (C-C motif chemokine ligand 5)
- CD86 (CD86 molecule)
- CDC14B (cell division cycle 14B)
- CHN2 (chimerin 2)
- CHRNG (cholinergic receptor nicotinic gamma subunit)
- COPB2 (coat protein complex I subunit beta 2)
- DAG1 (dystroglycan 1)
- DAXX (death domain associated protein)
- DHRS12 (dehydrogenase/reductase 12)
- DTNA (dystrobrevin alpha)
- ENPP1 (ectonucleotide pyrophosphatase/phosphodiesterase 1)
- EPHX2 (epoxide hydrolase 2)
- ERBB3 (erb-b2 receptor tyrosine kinase 3)
- FUT6 (fucosyltransferase 6)
- GATA2 (GATA binding protein 2)
- GNAI3 (G protein subunit alpha i3)
- GPR88 (G protein-coupled receptor 88)
- GPRASP3 (G protein-coupled receptor associated sorting protein family member 3)
- GTPBP3 (GTP binding protein 3, mitochondrial)
- HAVCR1 (hepatitis A virus cellular receptor 1)
- HCN2 (hyperpolarization activated cyclic nucleotide gated potassium and sodium channel 2)
- HMBS (hydroxymethylbilane synthase)
- HSPG2 (heparan sulfate proteoglycan 2)
- IGF1R (insulin like growth factor 1 receptor)
- ITGB5 (integrin subunit beta 5)
- JMJD6 (jumonji domain containing 6, arginine demethylase and lysine hydroxylase)
- KBTBD11 (kelch repeat and BTB domain containing 11)
- MMP1 (matrix metallopeptidase 1)
- MTCL1 (microtubule crosslinking factor 1)
- NCK2 (NCK adaptor protein 2)
- NPM1 (nucleophosmin 1)
- PLEKHH3 (pleckstrin homology, MyTH4 and FERM domain containing H3)
- PSMB10 (proteasome 20S subunit beta 10)
- RAB3GAP2 (RAB3 GTPase activating non-catalytic protein subunit 2)
- RAD50 (RAD50 double strand break repair protein)
- SPAG7 (sperm associated antigen 7)
- SRC (SRC proto-oncogene, non-receptor tyrosine kinase)
- TMEM230 (transmembrane protein 230)
- ZNF83 (zinc finger protein 83)
- ZNF862 (zinc finger protein 862)
